BRD-K26818574_-666_SKB_24.0_h_10.0_um
Homo sapiens, Harmonizome dataset LINCS L1000 CMAP Signatures of Differentially Expressed Genes for Small Molecules

Set type: small molecule perturbation
Association: gene-small molecule associations by differential expression of gene following small molecule perturbation
Measurement: gene expression by L1000 assay

Increased expression (88):
- ACAT2 (acetyl-CoA acetyltransferase 2)
- ALCAM (activated leukocyte cell adhesion molecule)
- AREG (amphiregulin)
- BST2 (bone marrow stromal cell antigen 2)
- C7 (complement C7)
- CBLB (Cbl proto-oncogene B)
- CD9 (CD9 molecule)
- COL10A1 (collagen type X alpha 1 chain)
- CRK (CRK proto-oncogene, adaptor protein)
- CYP51A1 (cytochrome P450 family 51 subfamily A member 1)
- DDX3Y (DEAD-box helicase 3 Y-linked)
- DDX60 (DExD/H-box helicase 60)
- DHCR24 (24-dehydrocholesterol reductase)
- DNAJC6 (DnaJ heat shock protein family (Hsp40) member C6)
- DUSP5 (dual specificity phosphatase 5)
- EBP (EBP cholestenol delta-isomerase)
- EDEM1 (ER degradation enhancing alpha-mannosidase like protein 1)
- EIF1AY (eukaryotic translation initiation factor 1A Y-linked)
- EIF2AK2 (eukaryotic translation initiation factor 2 alpha kinase 2)
- EIF4G1 (eukaryotic translation initiation factor 4 gamma 1)
- ENO2 (enolase 2)
- ETV1 (ETS variant transcription factor 1)
- FADS1 (fatty acid desaturase 1)
- FADS2 (fatty acid desaturase 2)
- FBP1 (fructose-bisphosphatase 1)
- GOLT1B (golgi transport 1B)
- HBEGF (heparin binding EGF like growth factor)
- HERC5 (HECT and RLD domain containing E3 ubiquitin protein ligase 5)
- HERC6 (HECT and RLD domain containing E3 ubiquitin protein ligase family member 6)
- HMGCR (3-hydroxy-3-methylglutaryl-CoA reductase)
- HSD17B7 (hydroxysteroid 17-beta dehydrogenase 7)
- IDI1 (isopentenyl-diphosphate delta isomerase 1)
- IDS (iduronate 2-sulfatase)
- IFI16 (interferon gamma inducible protein 16)
- IFI27 (interferon alpha inducible protein 27)
- IFI44 (interferon induced protein 44)
- IFI44L (interferon induced protein 44 like)
- IFI6 (interferon alpha inducible protein 6)
- IFIH1 (interferon induced with helicase C domain 1)
- IFIT1 (interferon induced protein with tetratricopeptide repeats 1)
- IFIT2 (interferon induced protein with tetratricopeptide repeats 2)
- IFIT3 (interferon induced protein with tetratricopeptide repeats 3)
- IFIT5 (interferon induced protein with tetratricopeptide repeats 5)
- IFITM1 (interferon induced transmembrane protein 1)
- IL1RN (interleukin 1 receptor antagonist)
- INSIG1 (insulin induced gene 1)
- IQGAP1 (IQ motif containing GTPase activating protein 1)
- IRF7 (interferon regulatory factor 7)
- IRF9 (interferon regulatory factor 9)
- ISG15 (ISG15 ubiquitin like modifier)
- LAMP5 (lysosome associated membrane protein 5)
- LDLR (low density lipoprotein receptor)
- LPIN1 (lipin 1)
- LRRFIP1 (LRR binding FLII interacting protein 1)
- MAFF (MAF bZIP transcription factor F)
- MAPK13 (mitogen-activated protein kinase 13)
- MICAL2 (microtubule associated monooxygenase, calponin and LIM domain containing 2)
- MIR22HG (MIR22 host gene)
- MMP1 (matrix metallopeptidase 1)
- MSMO1 (methylsterol monooxygenase 1)
- MX1 (MX dynamin like GTPase 1)
- MX2 (MX dynamin like GTPase 2)
- NPC1 (NPC intracellular cholesterol transporter 1)
- NPY1R (neuropeptide Y receptor Y1)
- OAS1 (2'-5'-oligoadenylate synthetase 1)
- OAS2 (2'-5'-oligoadenylate synthetase 2)
- OAS3 (2'-5'-oligoadenylate synthetase 3)
- OASL (2'-5'-oligoadenylate synthetase like)
- PANK3 (pantothenate kinase 3)
- PLAU (plasminogen activator, urokinase)
- PLSCR1 (phospholipid scramblase 1)
- PSD3 (pleckstrin and Sec7 domain containing 3)
- RIGI (RNA sensor RIG-I)
- RPS4Y1 (ribosomal protein S4 Y-linked 1)
- RSAD2 (radical S-adenosyl methionine domain containing 2)
- SAMD9 (sterile alpha motif domain containing 9)
- SCD (stearoyl-CoA desaturase)
- SCNN1A (sodium channel epithelial 1 subunit alpha)
- SLC19A2 (solute carrier family 19 member 2)
- SLC43A3 (solute carrier family 43 member 3)
- SOAT1 (sterol O-acyltransferase 1)
- SP110 (SP110 nuclear body protein)
- SPINK1 (serine peptidase inhibitor Kazal type 1)
- ST7 (suppression of tumorigenicity 7)
- STAT1 (signal transducer and activator of transcription 1)
- TMEM97 (transmembrane protein 97)
- TOP1 (DNA topoisomerase I)
- XAF1 (XIAP associated factor 1)

Decreased expression (63):
- PLK2 (polo like kinase 2)
- NME4 (NME/NM23 nucleoside diphosphate kinase 4)
- TMEM47 (transmembrane protein 47)
- ITM2A (integral membrane protein 2A)
- SMARCD3 (SWI/SNF related BAF chromatin remodeling complex subunit D3)
- WWTR1 (WW domain containing transcription regulator 1)
- ACTC1 (actin alpha cardiac muscle 1)
- PERP (p53 apoptosis effector related to PMP22)
- ASRGL1 (asparaginase and isoaspartyl peptidase 1)
- IMPA2 (inositol monophosphatase 2)
- CPA3 (carboxypeptidase A3)
- RRAS2 (RAS related 2)
- AKR1C2 (aldo-keto reductase family 1 member C2)
- MAP7 (microtubule associated protein 7)
- ITM2C (integral membrane protein 2C)
- SCGB2A1 (secretoglobin family 2A member 1)
- POU4F1 (POU class 4 homeobox 1)
- CDC42 (cell division cycle 42)
- FGFR4 (fibroblast growth factor receptor 4)
- RHOB (ras homolog family member B)
- AKR1C3 (aldo-keto reductase family 1 member C3)
- MARCKSL1 (MARCKS like 1)
- DLK1 (delta like non-canonical Notch ligand 1)
- CA1 (carbonic anhydrase 1)
- PLEKHB1 (pleckstrin homology domain containing B1)
- MCAM (melanoma cell adhesion molecule)
- ATP1A2 (ATPase Na+/K+ transporting subunit alpha 2)
- ALDH1A1 (aldehyde dehydrogenase 1 family member A1)
- ABCG2 (ATP binding cassette subfamily G member 2 (JR blood group))
- 1060P11.3
- LTF (lactotransferrin)
- PLPP1 (phospholipid phosphatase 1)
- LOC100505650
- PLPP3 (phospholipid phosphatase 3)
- GALNT12 (polypeptide N-acetylgalactosaminyltransferase 12)
- PLAGL1 (PLAG1 like zinc finger 1)
- PPP1R3C (protein phosphatase 1 regulatory subunit 3C)
- TCEA2 (transcription elongation factor A2)
- ITGA6 (integrin subunit alpha 6)
- ID4 (inhibitor of DNA binding 4)
- OSR2 (odd-skipped related transciption factor 2)
- PFN2 (profilin 2)
- MYL6B (myosin light chain 6B)
- CD200 (CD200 molecule)
- CAV2 (caveolin 2)
- ELANE (elastase, neutrophil expressed)
- FBLN5 (fibulin 5)
- MID1 (midline 1)
- AKAP12 (A-kinase anchoring protein 12)
- BIRC5 (baculoviral IAP repeat containing 5)
- CD24 (CD24 molecule)
- ID1 (inhibitor of DNA binding 1)
- METRN (meteorin, glial cell differentiation regulator)
- MAOB (monoamine oxidase B)
- AKR1C1 (aldo-keto reductase family 1 member C1)
- TCF7L2 (transcription factor 7 like 2)
- HSPG2 (heparan sulfate proteoglycan 2)
- CAV1 (caveolin 1)
- CLU (clusterin)
- CFD (complement factor D)
- ADH5 (alcohol dehydrogenase 5 (class III), chi polypeptide)
- IGFBP3 (insulin like growth factor binding protein 3)
- TNFRSF21 (TNF receptor superfamily member 21)
